# BRD-K07525144

Organism: Homo sapiens
Source: Harmonizome dataset LINCS L1000 CMAP Chemical Perturbation Consensus Signatures
Set type: small molecule perturbation
Association: gene-small molecule associations by differential expression of gene following small molecule perturbation
Measurement: gene expression by L1000 assay

Increased expression (209):
SIGLEC8, KCNJ14, SULT1A2, HHEX, FGF1, TRAF3IP2, GNL3L, WDR48, SCIN, ENDOD1, REPS1, MFHAS1, MEP1B, ABHD17B, CYBB, METRN, ALOX5AP, AIFM1, SLC9A7, TXN, SLC12A3, RRH, DUSP10, ZNF224, LAPTM5,
GRIA2, TREM2, GNA13, SOD1, AQP4, MT4, CYBA, PRDX1, PAQR6, GCLM, CAPN7, PTER, HLA-DQB2, CCZ1B, FOXJ1, ATP8B4, SLC2A5, CSF1, EFNB2, CTSS, ADCYAP1R1, SLC27A6, GP2, CCND2, DCAF13,
TCTN3, GLE1, APAF1, FLI1, ICAM4, HIPK3, TCIM, ABHD18, TBX4, ESR1, NUP210, RBBP7, SLC1A3, CD47, MTM1, HMGB3, OR1F1, CLDN10, FZD4, SLCO2B1, NPAS3, MMP7, KCNJ5, P2RY14, B3GNT2,
GSTCD, IL9R, ANKHD1, TCTN1, CYP24A1, SOS1, CTSH, PDK1, IQCK, COLGALT2, GPR157, LMO2, CA8, PMP2, ENTREP1, ACTB, SLIRP, MS4A4A, C8orf44, STK17A, ACAD8, CDC50A, IFNA17, ZNF124, ATP2B4,
ABCB1, PARM1, RAB9A, LRP5L, SLCO1C1, IL2RG, RBBP4, MAX, UNC13A, RPS11, UCP2, ACVR2B, TENT5A, LCP2, PHF20L1, PRKCH, TSPAN3, THOC2, DNAI4, DIS3, CD53, ASMTL-AS1, MED18, RSAD2, FAR2,
LPXN, CSF2RB, EPCIP, NFKBIA, FLCN, DYNLL1, ANKRD17, RHOH, PSMB4, IGBP1, RIOK3, SEC31B, IFNGR1, NAA15, AKR1C3, CCL2, HPGDS, AHCYL2, APOC1, DDO, ACSL5, CRLF1, LITAF, CDH3, GRIA4,
PRR5L, CCDC30, UQCRH, PTPRM, CANX, OGT, NUDT21, S100B, PLAAT4, HDC, AGO2, PUF60, DLST, ATG16L1, SLC22A6, ABCG2, CHRNG, RGS9, CPA3, GATC, SLCO2A1, RPL23AP32, DYRK2, ACAT1, DNAH7,
CDKL3, TMEM131L, SLC25A5, DNAJC10, UBE2H, NPIPB3, SFTPB, WWOX, XIAP, PODXL, PLCH1, PSD3, SPTBN1, RIN2, MED17, CYB5A, DNAAF11, JCAD, KRT3, PELI2, FBXW4P1, OAT, PSMD14, CD86, ZDHHC11,
TLR1, DNAH2, EIF2S3, RAB14, CFAP70, PRNP, OLAH, GDE1, DCAKD

Decreased expression (295):
MEST, CFHR5, SLC38A4, MIA3, F12, PIGB, TLX3, TES, TFAP2A, GAS2, CCDC134, UGT2B4, MAGEL2, ANGPTL8, KIF5C, STOML1, GFOD1, ASGR2, F2, ACP3, CDK5R1, SYNGR4, SCARB1, HOXD3, ABCG5,
CHKB, AARSD1, PAK2, F9, KPTN, GPATCH1, RECQL5, AQP9, DUS2, PON1, HPR, REEP1, NKX3-1, HPX, PLXNB2, ZBTB48, DNAJB12, SLC12A5, PRR15L, CFHR4, PPP6R2, TCEAL2, SFMBT1, RANBP3, SRY,
SERPIND1, ATRNL1, HSD17B1, FBXL5, LPAL2, MED20, TGM1, FXYD7, VPS52, LRRC3, CRCT1, CUX2, CPB2, SERPINC1, KNG1, AGXT, XRCC6, SLC30A10, COLGALT1, YJU2B, ITIH1, CPN2, RBFOX1, CDO1, IGSF3,
ASGR1, PDHA2, MAT1A, ATP2B2, CCNE1, CES1, ZKSCAN4, APCS, NADK, ABCA6, ATP11B, TMEM127, ANGPTL3, CAPZA1, AUP1, DCTN1, BMP3, PCDHB8, ASH2L, ATP8A2, GYS2, AMBP, TMC7, NVL, CEP63,
TRA2B, N4BP2L2, SMTN, APOA1, ARG1, ITIH3, POLR2E, VTN, KLK2, COG4, MTG1, ZGPAT, FGFR4, TJAP1, KCTD15, NSG1, PRM2, CNTRL, C9, CFHR2, CCDC70, CCL16, CIRBP, PCDHB6, EPHB3,
RASA1, ATAT1, NETO2, NR1I3, RAD51, SEPTIN7, ZNF146, DHODH, PAGE4, ZNF804A, ATXN10, F13B, ST8SIA5, CKAP4, DCAF15, C8G, KLF11, CYB5R3, ANG, MBL2, RBM23, PKD2L2, NAGK, HAO1, CYP3A7,
ESM1, C8A, KCNH1, PID1, ACTL6A, HECW1, SMCO4, DHX34, SNX10, PCDHA6, VNN2, C4BPB, LZTS1, PEG3, EIF2B5, RPGRIP1, GTPBP2, UPB1, SNHG14, OBI1, ARHGEF11, CHERP, ADCY1, PSMD5, TTLL12,
MYO5A, C6, APOC3, CELSR3, MYBL2, CYP4F11, CYP2C8, CNOT9, CAMSAP2, GRK6, MPDZ, SOX15, SPMAP2, RAB11B, CPTP, PDS5B, FEZ1, RBFOX2, VCPKMT, COL2A1, VPS39, CAMTA1, ASCC3, ZNF185, ATAD3A,
IL1RN, OCRL, CYP4F3, HSPBAP1, BRD9, CIB2, TNNI3, SAGE1, CETN3, ZNF391, F5, LMBR1L, CTSF, SLC7A4, DNAJC8, ZNF232, CBR4, ZIM2, SERPINA4, PLG, BAIAP2, WWP1, NCBP3, CHMP6, IFNGR2,
TCP11, WDR41, VSNL1, GJB1, AKR1D1, CHRD, PPIP5K2, CPN1, NSD1, TM4SF5, TMSB15A, ADAM23, LDHAL6B, CMPK1, IL12B, C8B, NEFH, SERPINF2, DCP2, PVR, NPBWR2, TTR, FETUB, PPT1, PDE6H,
CCAR2, F10, EIF3L, LAPTM4A, NHLRC2, MTERF3, EFNA5, RPS9, SLCO5A1, PPP2R3B, ZFP69B, BFSP2, SOAT2, THBS1, ETNK2, MORC2, TRIM27, ESPL1, DSG2, ACR, SERPINB2, TRAPPC8, AFM, TIA1, SAYSD1,
LCMT2, VAX2, AHSG, ADH1A, UTS2, DOK2, CYP2D7, PODXL2, MCM5, MIOS, SULT2A1, HOOK1, TOP3A, KLK13, SRSF6, RANGAP1, ARL15, KLK3, THOC5, CERS6
